Gene list: tanespimycin-6937
Species: Homo sapiens
Database: Harmonizome dataset CMAP Signatures of Differentially Expressed Genes for Small Molecules
Set type: small molecule perturbation
Association: gene-small molecule associations by differential expression of gene following small molecule perturbation
Measurement: gene expression by microarray

Increased expression (100):
RGS2, SEL1L, SGK2, ZNF165, OSGIN1, ZNF230, AKR1C1, MOCS1, SLC7A11, DNAJA1, KAT2A, HSPA4L, CRELD2, EFEMP1, DNAJB4, SPTBN1, IQSEC2, TMEM41B, ADCY7, CCNG2, DGKE, HSPA1L, DNAJB1, MAP1B, ZNF227,
ULBP2, MLLT11, TDRD1, SOX9, BTN2A2, HMOX1, POM121L2, STX7, TSPYL2, CSRP2, ZNF75D, VIM, INPP5K, ERP44, EXTL3, CPE, SLC1A4, ARHGEF4, MANF, CREB3L2, ALOX12P2, ABHD4, SH3BGR, FNDC3B, PLA2G3,
OR7E47P, SOCS1, ELOVL5, P4HA2, SERPINH1, NAP1L2, HSD17B14, ANG, ARHGEF6, HSPA5, HYOU1, ENTPD7, SFRP4, BAG2, HSPA13, SETX, ZNF211, GLRX, DZIP3, QTGAL, FBXL8, NR3C1, TES, RNASE4, SLC26A2,
TMEM50B, FAS, LLGL1, AK1, DNAJB9, ARHGEF9, CCNO, KRT15, HSP90B1, RFPL2, KDM4B, HSPA6, SLC35F5, PRSS16, DHRS2, PDIA4, BIN1, FKBP14, HSPA1A, DCTN1, EDRF1, HERPUD1, SDF2L1, HSPH1, HOXC8

Decreased expression (98):
ACKR3, ACOT8, ACVR2B, ANKRD36B, AOPEP, AP3M2, AP4M1, ARHGEF3, ASTE1, BIK, BPGM, BRIP1, BYSL, CASP3, CDT1, CENPT, CERK, CISH, CNNM4, DMTF1, DNAAF2, DVL1, E2F8, FBXO3, FOXC1,
FUT1, FZD4, GMPS, GPALPP1, GTF3C5, GTPBP3, HILPDA, HIRA, HPS6, ID1, IER2, IFNGR2, IL17RB, INPP5F, KLF10, KLF11, MCM10, METTL2B, MGAT1, MLYCD, MTMR11, MYC, NDUFAF4, NRIP1, P2RY2,
PACSIN3, PDZD8, PGCKA1, PLEKHM2, PLIN3, PMS1, POLR1G, PRKCD, PSTPIP2, PUS1, QTRT1, RAB9A, RCBTB1, REEP4, RGS16, RHBDF2, RPAP2, RRS1, SCO2, SHB, SLC27A6, SLC35F6, SLC38A12, SMAD7, SOBP,
SPAG1, SPATA2L, SPHK1, SPINK4, SYTL2, TBL1XR1, TEAD4, THAP10, THAP11, TIPIN, TNFRSF12A, TOLLIP, TRIP10, TSEN2, TTC13, ZBED8, ZNF239, ZNF302, ZNF354A, ZNF552, ZNF623, ZSCAN16, ZXDC
